Organism: Homo sapiens
Source: Harmonizome dataset LINCS L1000 CMAP Signatures of Differentially Expressed Genes for Small Molecules
Set type: small molecule perturbation
Association: gene-small molecule associations by differential expression of gene following small molecule perturbation
Measurement: gene expression by L1000 assay

Increased expression (240):
1060P11.3, ABAT, ABHD4, ACAA1, ACSL1, ADAM10, ADGRG1, ADH1B, ADH6, ADO, AGT, AKAP7, AKAP8L, AKR1C1, AKR1C2, AKR1C3, ALAD, ALDH1A1, ALDH3A1, ALDH6A1, AMACR, ANKRD10, APOBEC3B, APOC3, ARMCX3,
ATP6V0E1, ATP9A, BASP1, BBOX1, BDH2, BEX3, BTG1, C4BPA, C5, CAT, CBS, CCNG2, CDC42EP4, CDH2, CDKN2A, CDKN2C, CDO1, CEBPA, CES1, CFB, CHI3L2, CHL1, CLU, COL21A1, CPS1,
CRYAB, CSF2RB, CST3, CSTA, CTSG, CYP27A1, DAPK1, DBI, DCLK1, DDIT4, DDX17, DDX3Y, DEFB1, DMD, DST, DTX4, DUSP4, EDEM1, EIF5A, ELOVL2, ELP1, ERBB2, F7, FADS1, FBLN1,
FDFT1, FGB, FGF1, FGFR3, FGG, FLRT3, FOLR1, FOXC1, FOXO4, FTH1, FXYD2, FXYD3, GATM, GDPD5, GFOD1, GLUL, GOLGA8H, GOLPH3L, GPC3, GPER1, GPM6B, GREM1, GRIA2, GSTA1, GSTA4,
GULP1, HAUS4, HBB, HLA-DQA1, HLA-DQB1, HMGCS1, HMGCS2, HMOX1, HOXA5, HP, HSDL2, ID2, ID4, IER5, IMPA2, KANK1, KCNJ16, KLF4, KLHDC2, KRT15, KRT16, KRT6A, KRT6B, KYNU, LAPTM4B,
LEPR, LIMCH1, LMO2, LRRFIP2, LSS, LTF, LY6D, LY75, LYST, MEGF9, MEIS1, MINDY1, MMP7, MPC2, MSMO1, MT1M, MTMR11, MVP, MXD4, MYO6, NBPF10, NDRG2, NEFL, NFIL3, NIPSNAP1,
NME4, NRCAM, NSDHL, NUPR1, NXT2, P2RX4, PARP2, PBLD, PCDH7, PCDH9, PDLIM1, PDZK1, PDZK1IP1, PFKL, PIK3R1, PLEKHB1, PMM1, PPA2, PPFIBP2, PPM1H, PRKAR2B, PRKCA, PRUNE1, PTX3, QPRT,
RAB4A, RABGAP1L, RARRES1, RASGRP1, RBKS, RBM15B, REG1A, RET, RETREG1, RGS1, RGS4, RPS11, S100P, SCD, SCPEP1, SECISBP2L, SEL1L3, SEPTIN8, SERINC5, SERPINA1, SERPINA3, SESN1, SFTPA2, SFTPC, SGK1,
SIDT2, SLC11A2, SLC3A1, SLC47A1, SLC4A4, SLC7A7, SNAP25, SNHG32, SORBS3, SPINK1, SRC, SRGN, ST3GAL5, STAT1, STIMATE, SULT1C2, SYNE2, SYT1, TBX2, TCN1, TF, TGFA, TLE4, TM7SF2, TMEM97,
TMT1A, TNFSF10, TPD52L1, TSKU, TSPAN8, TSPYL4, TSPYL5, TXNIP, UCHL1, UGT2B15, UGT2B28, VAT1, WDTC1, ZFAND6, ZSCAN18

Decreased expression (247):
MXRA5, IGKV1-5, CCN1, ALDOA, PLS3, PRKCH, TCFL5, FAT1, ACTN1, KRT23, RGS5, PNP, PUS7, FHL2, CD24, EPHA2, ZFP36L1, MYB, ARHGDIB, FAM3C, LUM, DDX21, POLR2L, CXCL10, CCND2,
TMEM158, SLC12A2, PLN, CXCR4, SERPING1, IGHM, SPTAN1, CILP, FABP5, JCHAIN, INPP1, COL1A2, CEMIP, NME1, CD74, HLA-DRA, LIF, CD55, COL15A1, TNFRSF12A, BPHL, LMCD1, PTHLH, CST7, UPP1,
IGKV3-20, IGLJ3, FBN1, IFITM3, TSPAN4, AMIGO2, C1QBP, NT5DC2, PRELP, RGCC, DSG2, AKAP12, PHLDA1, SPRY1, PLA2G2A, HTRA1, EIF5, ALDH1A3, DKK1, MT1H, IGHD, TENT4A, ARG2, EIF1AX, S100A9,
CFH, IGKC, MRPL15, RBPMS, COL3A1, NPTX2, CCL20, ICAM1, CXCL9, SLC16A3, GLRX, FILIP1L, IGKV4-1, CYCS, TMEM204, ANGPTL2, THY1, EREG, PTGER3, XIST, CLEC2B, SLC38A2, MCUB, KRT19, CDC20,
BZW2, ANXA1, RPIA, JAG1, TFRC, CCN2, SCAND1, COL6A3, IGFBP7, SNX7, CD200, LEF1, SLC5A3, AREG, DCN, EPCAM, SINHCAF, CAV1, SLC25A32, PKP2, CISH, IGLL3P, ITGA6, HSPA8, ISG20,
ARHGDIA, PAICS, FGFR1, MT1F, HK2, KRT18, MMP3, GUSBP11, APP, THBS1, KRT8, TCL1A, TAGLN, ITGB5, IER2, SLC2A1, ASPH, KIT, SERPINE1, AEBP1, THBS2, RAPGEF5, GLIPR1, PLAU, ETS2,
BOP1, DSP, EGR1, CDV3, PSMA2, PXDN, DUOX2, TGFBR2, HSD17B11, DUSP6, HOPX, MMP10, HLA-DRB1, IER3, LPAR6, CEACAM1, SPARCL1, DEFA4, CXCL13, SLC5A6, HES1, IGL, RRS1, ADM, IGF1,
ACTG2, NPM1, MMP9, SERPINB1, GTF3A, MAP2K3, SLC38A1, SGCB, SLC35G2, EIF2S1, ECT2, MYH11, PUF60, EMP1, NVL, CLC, SHC1, ODC1, NOP16, WT1, ERG, HLA-DPA1, FCER1A, MT1G, IPO13,
XBP1, RPS2, SOX4, PLOD2, DNAJA3, ADAM9, STEAP1, SLCO4A1, SPARC, LRRFIP1, IFRD2, CEP15, TIMP1, SORL1, F2RL1, MYC, NOLC1, CEMIP2, GYG1, CD9, MAFF, CYTL1, PHLDA2, ARHGAP29, DNAJB6,
MT1E, POU2AF1, LYZ, BTG3, SLC52A2, STIP1, TFF3, TM4SF1, CORO1A, SPTBN1, IGLV3-19, CYP4B1, PNO1, MSLN, DKK3, LOXL2, MT2A, LY96, ABLIM1, EPAS1, EGR3, FOSL1

Gene list: BRD-K49865102_PD-0325901_HEPG2_24_h_10_um
